LJP006 HME1 3H-mitoxantrone-1.11
Homo sapiens, Enrichr library LINCS L1000 Chem Pert

Set type: genes differentially expressed after treatment with a drug or compound
Resource: https://clue.io/

Up-regulated or higher (45):
- ID2 (inhibitor of DNA binding 2)
- F13A1 (coagulation factor XIII A chain)
- TBX2 (T-box transcription factor 2)
- RBP4 (retinol binding protein 4)
- CLU (clusterin)
- EPCAM (epithelial cell adhesion molecule)
- PLTP (phospholipid transfer protein)
- NMB (neuromedin B)
- GCLC (glutamate-cysteine ligase catalytic subunit)
- GDF15 (growth differentiation factor 15)
- IGFBP5 (insulin like growth factor binding protein 5)
- PTGS2 (prostaglandin-endoperoxide synthase 2)
- CLDN10 (claudin 10)
- HES1 (hes family bHLH transcription factor 1)
- ALDH5A1 (aldehyde dehydrogenase 5 family member A1)
- EGR1 (early growth response 1)
- CDH1 (cadherin 1)
- TMT1A (thiol methyltransferase 1A)
- AGR2 (anterior gradient 2, protein disulphide isomerase family member)
- CCR7 (C-C motif chemokine receptor 7)
- GLUL (glutamate-ammonia ligase)
- MAP1A (microtubule associated protein 1A)
- PMAIP1 (phorbol-12-myristate-13-acetate-induced protein 1)
- AGL (amylo-alpha-1,6-glucosidase and 4-alpha-glucanotransferase)
- MS4A4A (membrane spanning 4-domains A4A)
- ARHGEF6 (Rac/Cdc42 guanine nucleotide exchange factor 6)
- AKR1C2 (aldo-keto reductase family 1 member C2)
- CXCL10 (C-X-C motif chemokine ligand 10)
- ICAM1 (intercellular adhesion molecule 1)
- UCP2 (uncoupling protein 2)
- PDK4 (pyruvate dehydrogenase kinase 4)
- ABAT (4-aminobutyrate aminotransferase)
- GPER1 (G protein-coupled estrogen receptor 1)
- AKR1C3 (aldo-keto reductase family 1 member C3)
- DHRS2 (dehydrogenase/reductase 2)
- SERPING1 (serpin family G member 1)
- FUCA1 (alpha-L-fucosidase 1)
- CXCL8 (C-X-C motif chemokine ligand 8)
- IL1B (interleukin 1 beta)
- TSPAN13 (tetraspanin 13)
- RGCC (regulator of cell cycle)
- AKR1C1 (aldo-keto reductase family 1 member C1)
- SELENOP (selenoprotein P)
- CPM (carboxypeptidase M)
- HSPB8 (heat shock protein family B (small) member 8)

Down-regulated or lower (43):
AZGP1, BEX1, CDC42EP3, CDCA4, CDH3, CHGB, CHSY1, CRISPLD2, CTNND1, CXCL12, DDIT4, DKK3, DNAJB1, FOSL1, FOSL2, FSTL1, HMGA2, HMOX1, LGR4, LOXL2, MAT2A, MME, MYBL1, MYC, NGRN,
NRG1, NRIP1, PDGFA, PIP, PSRC1, PTPN12, RND3, SDC1, SGK1, SLC16A3, SLC5A6, SPP1, SYNJ2, TFPI2, TM4SF1, TMEM45A, VCAN, ZFP36L2
